CA-54-WJ96_1uM
Homo sapiens, Harmonizome dataset NIBR DRUG-seq U2OS MoA Box Gene Expression Profiles

Dose=1uM, (5-Hydroxyindolo(1,2-a)quinazolin-7-yl)acetic acid, Casein Kinase II (CK2) Inhibitors targeting CSNK2A1, CSNK2A2, CSNK2B (Novartis, 447682)

Link: https://pubchem.ncbi.nlm.nih.gov/compound/447682
Set type: drug perturbation
Association: gene-drug perturbation associations by differential expression of gene following drug perturbation
Measurement: gene expression by RNA-seq

Increased expression (25):
- FAU (FAU ubiquitin like and ribosomal protein S30 fusion)
- RPL38 (ribosomal protein L38)
- COX5B (cytochrome c oxidase subunit 5B)
- RPLP2 (ribosomal protein lateral stalk subunit P2)
- RPS15 (ribosomal protein S15)
- NDUFA9 (NADH:ubiquinone oxidoreductase subunit A9)
- RPL18 (ribosomal protein L18)
- ROMO1 (reactive oxygen species modulator 1)
- RPLP1 (ribosomal protein lateral stalk subunit P1)
- CD300LB (CD300 molecule like family member b)
- RPL18A (ribosomal protein L18a)
- RPS9 (ribosomal protein S9)
- GSTP1 (glutathione S-transferase pi 1)
- RPS29 (ribosomal protein S29)
- RPLP0 (ribosomal protein lateral stalk subunit P0)
- PHPT1 (phosphohistidine phosphatase 1)
- LGALS1 (galectin 1)
- NDUFS5 (NADH:ubiquinone oxidoreductase subunit S5)
- RPL13A (ribosomal protein L13a)
- ELOB (elongin B)
- C19orf33 (chromosome 19 open reading frame 33)
- RPL35A (ribosomal protein L35a)
- HSPA8 (heat shock protein family A (Hsp70) member 8)
- RPL10A (ribosomal protein L10a)
- UQCR10 (ubiquinol-cytochrome c reductase, complex III subunit X)

Decreased expression (27):
- NFKBIA (NFKB inhibitor alpha)
- RBPJ (recombination signal binding protein for immunoglobulin kappa J region)
- LRRC37B (leucine rich repeat containing 37B)
- RXYLT1 (ribitol xylosyltransferase 1)
- TOR1B (torsin family 1 member B)
- MYL6 (myosin light chain 6)
- RPL11 (ribosomal protein L11)
- UBAP2 (ubiquitin associated protein 2)
- SPG21 (SPG21 abhydrolase domain containing, maspardin)
- USP21 (ubiquitin specific peptidase 21)
- CDC20 (cell division cycle 20)
- DCAF7 (DDB1 and CUL4 associated factor 7)
- HRNR (hornerin)
- SAV1 (salvador family WW domain containing protein 1)
- GOLGA4 (golgin A4)
- CMTM3 (CKLF like MARVEL transmembrane domain containing 3)
- TARDBP (TAR DNA binding protein)
- FHL2 (four and a half LIM domains 2)
- IFNGR1 (interferon gamma receptor 1)
- FRMD5 (FERM domain containing 5)
- DNAJC11 (DnaJ heat shock protein family (Hsp40) member C11)
- RBFOX2 (RNA binding fox-1 homolog 2)
- EWSR1 (EWS RNA binding protein 1)
- RPS14 (ribosomal protein S14)
- DHRS2 (dehydrogenase/reductase 2)
- DNAJB6 (DnaJ heat shock protein family (Hsp40) member B6)
- HDAC5 (histone deacetylase 5)
